# CPC006 RKO 6H-bms 191011-10.0

Organism: Homo sapiens
Source: Enrichr library LINCS L1000 Chem Pert
Set type: genes differentially expressed after treatment with a drug or compound
Resource: https://clue.io/

Up-regulated or higher (121):
- ABCC5 (ATP binding cassette subfamily C member 5)
- ACSF2 (acyl-CoA synthetase family member 2)
- ADRA2A (adrenoceptor alpha 2A)
- ALOX5AP (arachidonate 5-lipoxygenase activating protein)
- APOOL (apolipoprotein O like)
- AQP7 (aquaporin 7)
- ARHGAP33 (Rho GTPase activating protein 33)
- ATP5F1D (ATP synthase F1 subunit delta)
- ATP6V0A1 (ATPase H+ transporting V0 subunit a1)
- ATXN1 (ataxin 1)
- BAD (BCL2 associated agonist of cell death)
- BRD3OS (BRD3 opposite strand)
- BTD (biotinidase)
- CAD (carbamoyl-phosphate synthetase 2, aspartate transcarbamylase, and dihydroorotase)
- CCNC (cyclin C)
- CDC42EP4 (CDC42 effector protein 4)
- CHML (CHM like Rab escort protein)
- CILP (cartilage intermediate layer protein)
- CLCNKB (chloride voltage-gated channel Kb)
- CLEC7A (C-type lectin domain containing 7A)
- CNPY2 (canopy FGF signaling regulator 2)
- COL4A3 (collagen type IV alpha 3 chain)
- COX7A2 (cytochrome c oxidase subunit 7A2)
- COX7B (cytochrome c oxidase subunit 7B)
- DDX28 (DEAD-box helicase 28)
- DKFZP434A062 (uncharacterized LOC26102)
- DTNA (dystrobrevin alpha)
- DTX2 (deltex E3 ubiquitin ligase 2)
- EIF3A (eukaryotic translation initiation factor 3 subunit A)
- EIF5A (eukaryotic translation initiation factor 5A)
- EYA2 (EYA transcriptional coactivator and phosphatase 2)
- FBXO9 (F-box protein 9)
- FKBP14 (FKBP prolyl isomerase 14)
- GRK6 (G protein-coupled receptor kinase 6)
- H2BC8 (H2B clustered histone 8)
- HAVCR1 (hepatitis A virus cellular receptor 1)
- HBB (hemoglobin subunit beta)
- HEATR1 (HEAT repeat containing 1)
- HTR2C (5-hydroxytryptamine receptor 2C)
- HTR3A (5-hydroxytryptamine receptor 3A)
- HTR5A (5-hydroxytryptamine receptor 5A)
- HUNK (hormonally up-regulated Neu-associated kinase)
- ID4 (inhibitor of DNA binding 4)
- IDH2 (isocitrate dehydrogenase (NADP(+)) 2)
- IDH3A (isocitrate dehydrogenase (NAD(+)) 3 catalytic subunit alpha)
- IFNA14 (interferon alpha 14)
- IFNW1 (interferon omega 1)
- IGHM (immunoglobulin heavy constant mu)
- IGHMBP2 (immunoglobulin mu DNA binding protein 2)
- IL16 (interleukin 16)
- INSIG1 (insulin induced gene 1)
- INTS9 (integrator complex subunit 9)
- ITCH (itchy E3 ubiquitin protein ligase)
- ITGA5 (integrin subunit alpha 5)
- ITPR1 (inositol 1,4,5-trisphosphate receptor type 1)
- KCND3 (potassium voltage-gated channel subfamily D member 3)
- KDM5B (lysine demethylase 5B)
- KDM6A (lysine demethylase 6A)
- KLF15 (KLF transcription factor 15)
- L1CAM (L1 cell adhesion molecule)
- LAMP2 (lysosome associated membrane protein 2)
- LETM1 (leucine zipper and EF-hand containing transmembrane protein 1)
- LGR4 (leucine rich repeat containing G protein-coupled receptor 4)
- LMF2 (lipase maturation factor 2)
- LOC100508797
- LSM14A (LSM14A mRNA processing body assembly factor)
- MAP2K3 (mitogen-activated protein kinase kinase 3)
- MOG (myelin oligodendrocyte glycoprotein)
- MPP3 (MAGUK p55 scaffold protein 3)
- MTHFD2 (methylenetetrahydrofolate dehydrogenase (NADP+ dependent) 2, methenyltetrahydrofolate cyclohydrolase)
- MTMR1 (myotubularin related protein 1)
- NEU2 (neuraminidase 2)
- NOX1 (NADPH oxidase 1)
- NPAS2 (neuronal PAS domain protein 2)
- NPR2 (natriuretic peptide receptor 2)
- NRF1 (nuclear respiratory factor 1)
- NRP1 (neuropilin 1)
- NRP2 (neuropilin 2)
- NRXN2 (neurexin 2)
- NSUN6 (NOP2/Sun RNA methyltransferase 6)
- OLFML2B (olfactomedin like 2B)
- P2RY13 (purinergic receptor P2Y13)
- P2RY14 (purinergic receptor P2Y14)
- P2RY2 (purinergic receptor P2Y2)
- PDE4DIP (phosphodiesterase 4D interacting protein)
- PDE6G (phosphodiesterase 6G)
- PLCE1 (phospholipase C epsilon 1)
- PLIN3 (perilipin 3)
- PPIA (peptidylprolyl isomerase A)
- PPIE (peptidylprolyl isomerase E)
- PRR14 (proline rich 14)
- PTMA (prothymosin alpha)
- PTPRO (protein tyrosine phosphatase receptor type O)
- PUS7L (pseudouridine synthase 7 like)
- PYGL (glycogen phosphorylase L)
- RAB11FIP2 (RAB11 family interacting protein 2)
- RAB27A (RAB27A, member RAS oncogene family)
- RADX (RPA1 related single stranded DNA binding protein, X-linked)
- RBCK1 (RANBP2-type and C3HC4-type zinc finger containing 1)
- RNASEH2A (ribonuclease H2 subunit A)
- SEC23A (SEC23 homolog A, COPII component)
- SLC25A4 (solute carrier family 25 member 4)
- STX1A (syntaxin 1A)
- SYNRG (synergin gamma)
- TAF6 (TATA-box binding protein associated factor 6)
- TBC1D1 (TBC1 domain family member 1)
- TBX10 (T-box transcription factor 10)
- TCF20 (transcription factor 20)
- TCP11L1 (t-complex 11 like 1)
- TF (transferrin)
- TJP1 (tight junction protein 1)
- TMPRSS3 (transmembrane serine protease 3)
- TNFAIP8 (TNF alpha induced protein 8)
- UBAP2L (ubiquitin associated protein 2 like)
- UBR7 (ubiquitin protein ligase E3 component n-recognin 7)
- VEGFA (vascular endothelial growth factor A)
- VHL (von Hippel-Lindau tumor suppressor)
- WASHC3 (WASH complex subunit 3)
- WFDC8 (WAP four-disulfide core domain 8)
- YIF1B (Yip1 interacting factor homolog B, membrane trafficking protein)
- ZFAND5 (zinc finger AN1-type containing 5)

Down-regulated or lower (83):
AASDHPPT, ABCA2, ACTN2, ADRB2, AGAP2, AGL, AKR1C1, APOC4, APOE, AQP1, ARHGAP25, ARID3B, ASGR2, ASMTL-AS1, ATP2C1, ATRX, BABAM2, BCL2, BIRC5, BRCA2, C10orf95, C9, CAPRIN2, CARTPT, CCNH,
CDC45, CDKN2A, CDV3, CEACAM5, CENPM, CEP83, CHI3L1, CIB2, CLEC4M, COL8A1, CORO1A, CPA4, CRISP1, CROCC, DAXX, DCC, DENR, DHRS2, DICER1, DKC1, DLK2, DNAJC16, DSG2, DST, DYNC2LI1,
EEF1D, EHD1, ELAVL1, EPHA3, ETS2, FAM149B1, FOXJ3, FXYD5, GBX2, GGA1, GLO1, GOLGB1, GOLPH3L, GREM2, GYS1, HADHB, HCG4, HDLBP, HGF, ITGB3, KIAA0753, LINC01565, NOP14-AS1, PLPP1, PNLIPRP2,
PSMA7, PVRIG, RARB, SLC27A3, SUZ12, VPS72, ZNF586, ZNF91
